Gene set: gata4_16914500_e9dot5_atrioventricular_canal_lof_mouse_gpl1261_gds3663
Species: Mus musculus (genes given as human orthologs)
Database: Harmonizome dataset GEO Signatures of Differentially Expressed Genes for Transcription Factor Perturbations
Study: GDS3663
Link: http://www.ncbi.nlm.nih.gov/geo/query/acc.cgi?acc=GDS3663
Set type: transcription factor perturbation
Association: gene-transcription factor associations by differential expression of gene following perturbation of transcription factor
Measurement: gene expression by microarray

Increased expression (226):
PCMT1, PFKP, GRHPR, ITGA1, RYR2, AKAP5, CIAO2B, SLC6A4, SORL1, IER3, FXYD1, SMIM5, CD44, CASQ2, WLS, QKI, CRY1, INSL6, MFHAS1, CAMTA1, CPE, MRPS24, TNNI3, POLD1, ANKRD1,
TRAPPC1, GRK3, FDFT1, EXOSC1, CXXC5, COMTD1, ATP6V0C, DCAF12L1, TEX9, EDNRA, GADD45B, MYBPC3, DIABLO, TRIM68, ATP5F1D, PDE8A, SYNPO2L, NR2F6, NCEH1, GET1, VNN1, TSPAN4, RAPH1, MITF, MTCP1,
ACTA1, TIMM21, ZDHHC2, LRP8, VCAM1, APH1A, PRKG1, NDUFA2, DKK3, ATP5PD, ANXA3, NLK, ZWINT, MMP15, MYL9, CDV3, KRT8, CRIP1, CCDC107, NDUFV2, DDAH1, MYLK3, FRMD4B, SAMD4A, AUP1,
NDUFS6, PLEKHA2, SPEG, PDLIM5, CSRP3, FLNB, SHROOM3, ATP5IF1, PRKD3, MRPL48, PPP1R3C, TRIM54, METTL1, COX5B, FASTKD1, HOPX, PAWR, TFRC, NDUFB4, PHB1, ZNF878, LTA4H, TRDN, PDGFC, ARHGAP31,
MPDZ, DEPP1, CHCHD10, PALLD, NSD1, YPEL2, TTN, EXOC7, SYNCRIP, PGD, IPO11, TBX5, PDZD11, MYH6, COX6B1, SEM1, ARCN1, SH3GL3, PPP2R3A, ETV5, VAMP2, CENPP, LPP, EPAS1, GPD2,
SRFBP1, LY6E, NAPG, AKR1B1, SP4, UBXN4, DMAC1, MACROH2A2, GATA2, THBD, CD2BP2, SMPX, CRIP2, CNN2, MAPRE2, ANO1, FCSK, KCNE2, NDUFB6, PIGO, CSNK1D, LARS2, BMP7, MARVELD1, NCOR1,
NOL11, DCLRE1B, PRICKLE1, PKP2, MRPS35, EHBP1L1, FBLN1, ISCA2, MVK, RFC2, PGRMC2, ANAPC15, PTGR2, RHOBTB1, HINT2, SARAF, AIMP2, CELSR1, CDH2, DENND1B, ABCB8, EIF2S2, SH3BGR, NOP10, AK7,
ZC3H15, ARHGAP39, MRPS6, APOBEC2, CACNA2D2, DRAM2, ENKUR, TRIT1, ETF1, COQ6, NDUFB10, STMN2, NUCLEOLIN, MCM7, MPND, SLC2A3, ACTN2, CINP, CRTAP, CISD1, ACAA2, PTRH2, MPHOSPH10, PTH1R, COL4A2,
PSMD6, GOT2, GFOD1, USP2, BLOC1S6, PDCD5, MMRN2, ATP2A2, ATP5F1E, ANKHD1, SRRM1, IDH3G, TNNT2, NDUFA12, COX6A2, POLR2D, DUSP18, PDXP, FOS, SPTBN1, SOX7, SPINK2, ENTPD4, SPHKAP, CLUH,
DYNLT1

Decreased expression (447):
HPDL, HES3, ERBB3, GARRE1, CSGALNACT1, PLXNC1, ADSS2, TCF12, GABRG3, KRT86, ARHGEF9, HNF1B, B3GALNT2, DUSP9, BACE2, NAV3, PGF, H1-2, TCAF2, SETD7, HTR5BP, PAPSS2, ADD1, PTHLH, MROH9,
MEDAG, GREB1L, TRMT61B, VMA21, PHACTR4, NEURL1, STIM2, LRRC38, MAF, SCRN3, MEG8, CEACAM1, COL9A1, MAFK, PAIP1, TNC, PRCP, FBXO10, IGF1, USP3, PRSS35, WNT7A, ENC1, EXD2, SWAP70,
ANKRD10, COL5A1, IGSF3, COTL1, AGER, LIMA1, USP20, KDM5D, ANKRD40, LHX1, FGL1, HAPLN1, NPVF, DCAF10, THSD7A, LIMCH1, RBFOX1, LPGAT1, PNMA3, MSX1, CD200R1, AFTPH, ACTL7A, FBLN2, FAHD1,
CD55, ANKLE2, YTHDF3, PAPPA, NKX1-2, CREM, NCOA7, SPTLC1, ZC3HAV1, SEC11C, RAB17, PJA1, CENPA, AUH, CD8A, TMOD4, TNFAIP8, DIXDC1, CD3E, MYO5A, GABRB3, NPR3, ACKR3, SLC25A35, ULBP1,
MT3, USP26, RANBP17, CNOT10, HERPUD2, TTC9, SGIP1, JCHAIN, OLAH, PRAMEF8, NFIC, NAA11, FAM91A1, PLSCR1, TNFRSF10B, ACOT11, TRIM33, BAIAP2, DVL2, PPP2R2C, SMARCA2, GTPBP1, GNA14, EFHB, NSF,
ADA, GRSF1, GAPVD1, TWIST1, SVEP1, GTF2H3, HSPA13, NUP54, SYT4, MPZL2, HECW1, WWP2, PDP2, DUSP16, EEA1, MEF2A, OPRD1, APCDD1, BCL10, COL4A3, SLC7A14, SRPX2, BTBD7, TMEM72, DYNC1LI1,
GRIK1, RRM1, PLEKHH2, MTHFS, DOK7, ZNF385B, DBNDD2, FKBP15, PHACTR1, REL, UTP14A, SP5, CIT, GRID2IP, KITLG, ARF6, SMNDC1, THPO, NUDT5, KRT17, BPIFA1, CDON, SPEN, FARP1, TSPYL1,
ARF4, GIMAP5, TAGLN2, CRTAC1, TRPM3, SEPTIN6, TRIM21, PANK4, NRIP1, TOB2, SPTLC3, SLC4A7, CD93, TBC1D12, PDGFRA, DSCAML1, FST, HOXB8, ETNK1, CADM3, HMX1, USP31, RNF115, ZNF148, WDR1,
CEP120, PARP14, ALG10B, RBM38, GNPTAB, GSC, FABP6, DACT3, TP63, OTP, PLEKHA4, SETD2, PPFIBP1, SPPL3, NFYA, N4BP1, VAMP1, CCDC117, ADAM1A, RCC2, AGFG1, CFAP52, TMEM86A, RBM4, LPCAT3,
HDAC2, GAB3, PAQR8, NDST1, APMAP, SLC5A12, PHF8, SCN2A, MAPK11, WAC, ZMYM3, ADAMTS5, PFKFB2, KIFC2, DUSP19, JCAD, BMPR2, CRIPTO, MKRN1, LMO4, GGT1, LZTFL1, PI4KB, HAUS8, KLF3,
KIF18A, CR1L, IFFO2, NUP43, CACNG4, FAR1, USP45, ASPDH, SOCS4, CHRNA9, HSPA4L, TIMM50, MIDEAS, DRD4, ZNF689, CACNB1, LRRC23, ACBD4, THBS1, PPP1R14B, PLA2G4A, SBSPON, SRD5A3, CDKN2AIP, TMCC2,
ARHGEF7, SEMA4C, RSF1, CDK5R2, AOPEP, PSME4, AHRR, EME2, RPP40, KLK3, ZNF292, PSTPIP2, STARD4, TTC4, PRKAR2A, GPM6B, ANXA1, RNF215, TPGS1, CALD1, CREB3L1, GRIPAP1, SYT1, RBM8A, PCDHB7,
CLP1, ELFN1, HYCC2, IGHM, PPM1A, ASIC2, HSCB, TTLL11, BICD2, TMEM106B, SCN8A, PAQR5, CRYAA, MAT1A, TTYH3, SPOP, MIOX, SF3B2, TBKBP1, NSUN7, MED29, COL3A1, ALG3, TTPA, RBM10,
PLXNA3, ARHGAP12, LIN52, NOL9, RGS16, C2CD4B, OTUB1, FAM184B, LCOR, TRIM16, SLC46A2, CAST, SOX14, TEK, ABCC12, LIME1, WDFY4, PRKRA, PRX, PPP3CB, KCNIP3, EDNRB, KCMF1, NGDN, ZNF608,
FGF18, PKIG, SLC25A20, MANBAL, IVNS1ABP, ZRANB1, EIF5, ATPAF1, CYC1, RPS15A, MED13L, KIFBP, SMIM20, RPL26, COX6C, ACOT13, NUDT17, ABLIM1, LUC7L, PLPPR5, MRPS17, VEGFB, HCFC1R1, MSRB3, EHBP1,
DHX30, MYOM1, FLRT2, SERF1A, RAD23A, TCF7L1, PFDN5, TMED10, AIF1L, SELENOW, RBPMS, NDUFAF4, ATOX1, MAST4, NDUFS4, MAP3K4, NDUFA9, PNISR, AP4E1, MMAA, BOLA3, CCNL1, EHD1, COX7C, PRDX4,
NDUFB5, COQ8A, TBC1D1, PRKAG2, TJP2, PSMB3, COL4A1, SON, CFL2, MRPL47, SCYL1, POFUT2, SDHB, MSH2, ITGB1BP2, CIP2A, B4GALT6, PHF7, STK3, PGAM2, FILIP1, ZSCAN25, VDAC2, PLAGL1, NDUFC1,
RASL11B, DAP, CDR2L, SEPTIN4, EGFL7, TENM3, HINT1, UQCRH, SNURF, MRPL42, TSTD2, ACYP1, SUCLA2, SLTM, TLK1, IDH3B, TIMM9, CORO7, TAB2, COX4I1, CUTA, ENO3
